LJP006 PC3 24H-ZSTK-474-0.12
Homo sapiens, Enrichr library LINCS L1000 Chem Pert

Set type: genes differentially expressed after treatment with a drug or compound
Resource: https://clue.io/

Up-regulated or higher (43):
SLC37A4, FAS, NR2F2, CXCL12, DSP, S100P, HSD17B2, TPR, IGKV4-1, CLC, ATP1B1, IGFBP6, MAFF, CCND1, GATM, PSENEN, CRABP1, IGKC, PRG2, CGA, TIMP3, CYBA, PABPC4, EGR1, KLF5,
CXCR4, IGHM, SPRY1, SFRP1, RNASE1, IGLJ3, KLF6, CTSB, IGHD, SERPINF1, PBX1, CRABP2, TTC3, STAT3, FBLN5, CCN2, FABP4, ADIRF

Down-regulated or lower (41):
PSMA6, SORL1, SCD, PRKCB, DDIT4, SESN1, SULF1, ACAT2, TF, SFTPA2, CD9, ATP6V1D, ARG2, ASPN, S100A2, SPARC, LSM5, SC5D, MMP1, ARHGDIB, PSMB9, MICAL2, CRYBG1, WIF1, PSAT1,
TBX2, VAV3, CADM1, VCAN, MAPKAPK3, MAL, PRKCA, IGFBP1, METTL5, LDHB, RPS11, FADS1, BAG2, POSTN, PLBD1, BNIP3
